Gene list: BRD-K76694128_DCC-2036_HA1E_24_h_0.04_um
Species: Homo sapiens
Database: Harmonizome dataset LINCS L1000 CMAP Signatures of Differentially Expressed Genes for Small Molecules
Set type: small molecule perturbation
Association: gene-small molecule associations by differential expression of gene following small molecule perturbation
Measurement: gene expression by L1000 assay

Increased expression (39):
1060P11.3, ACTR2, ADARB1, AMIGO2, ARL4C, BPTF, CA12, CCND1, CCND2, CDCP1, COL4A6, CRYAB, CTSZ, ENC1, ETS1, FABP7, FUT8, GLRX, H4C3, KLK5, KRT5, LCN2, LYN, MGLL, MT1M,
NAV3, PTHLH, RTN2, S100P, SERPINE2, SFRP1, SLIT2, SRPX, TCF4, TCTN1, TGFBR2, WWP1, ZBED2, ZBTB35

Decreased expression (22):
- IGFBP5 (insulin like growth factor binding protein 5)
- PCP4 (Purkinje cell protein 4)
- IGFBP3 (insulin like growth factor binding protein 3)
- HMGCS1 (3-hydroxy-3-methylglutaryl-CoA synthase 1)
- GPX4 (glutathione peroxidase 4)
- CALCA (calcitonin related polypeptide alpha)
- DEPTOR (DEP domain containing MTOR interacting protein)
- CYP1B1 (cytochrome P450 family 1 subfamily B member 1)
- DAXX (death domain associated protein)
- CSGALNACT1 (chondroitin sulfate N-acetylgalactosaminyltransferase 1)
- YTHDF1 (YTH N6-methyladenosine RNA binding protein F1)
- HLA-B (major histocompatibility complex, class I, B)
- SLC1A1 (solute carrier family 1 member 1)
- SCD (stearoyl-CoA desaturase)
- CSRP2 (cysteine and glycine rich protein 2)
- OLFML2B (olfactomedin like 2B)
- MAL (mal, T cell differentiation protein (MAL blood group))
- NRGN (neurogranin)
- CXCL8 (C-X-C motif chemokine ligand 8)
- PRR7 (proline rich 7, synaptic)
- SDC2 (syndecan 2)
- EBP (EBP cholestenol delta-isomerase)
